# oxetacaine

Organism: Homo sapiens
Source: Harmonizome dataset LINCS L1000 CMAP Chemical Perturbation Consensus Signatures
Set type: small molecule perturbation
Association: gene-small molecule associations by differential expression of gene following small molecule perturbation
Measurement: gene expression by L1000 assay

Increased expression (5):
- E2F2 (E2F transcription factor 2)
- PLSCR1 (phospholipid scramblase 1)
- SLC6A20 (solute carrier family 6 member 20)
- CCDC33 (coiled-coil domain containing 33)
- ADAMTS20 (ADAM metallopeptidase with thrombospondin type 1 motif 20)

Decreased expression (1):
HSPA8
